# LJP009 A375 24H-ponatinib-1.11

Organism: Homo sapiens
Source: Enrichr library LINCS L1000 Chem Pert
Set type: genes differentially expressed after treatment with a drug or compound
Resource: https://clue.io/

Up-regulated or higher (82):
- ADD3 (adducin 3)
- AKR1C3 (aldo-keto reductase family 1 member C3)
- ALDOA (aldolase, fructose-bisphosphate A)
- ARMCX2 (armadillo repeat containing X-linked 2)
- ATF4 (activating transcription factor 4)
- ATP10B (ATPase phospholipid transporting 10B (putative))
- ATP5MC2 (ATP synthase membrane subunit c locus 2)
- BST2 (bone marrow stromal cell antigen 2)
- C14orf132 (chromosome 14 open reading frame 132)
- CCDC92 (coiled-coil domain containing 92)
- CCNG2 (cyclin G2)
- CEACAM5 (CEA cell adhesion molecule 5)
- CEACAM6 (CEA cell adhesion molecule 6)
- CHAC1 (ChaC glutathione specific gamma-glutamylcyclotransferase 1)
- CHI3L1 (chitinase 3 like 1)
- CLCN3 (Cl-/H+ antiporter 3)
- COBL (cordon-bleu WH2 repeat protein)
- CORO1B (coronin 1B)
- CRYAB (crystallin alpha B)
- CSRP1 (cysteine and glycine rich protein 1)
- CXCL9 (C-X-C motif chemokine ligand 9)
- CYFIP2 (cytoplasmic FMR1 interacting protein 2)
- DECR1 (2,4-dienoyl-CoA reductase 1)
- DMBT1 (deleted in malignant brain tumors 1)
- EIF4B (eukaryotic translation initiation factor 4B)
- EPHX1 (epoxide hydrolase 1)
- FABP1 (fatty acid binding protein 1)
- FADS1 (fatty acid desaturase 1)
- GPA33 (glycoprotein A33)
- GUSBP3 (GUSB pseudogene 3)
- H2AC6 (H2A clustered histone 6)
- H2BC12 (H2B clustered histone 12)
- H2BC5 (H2B clustered histone 5)
- HIGD2A (HIG1 hypoxia inducible domain family member 2A)
- IFITM1 (interferon induced transmembrane protein 1)
- IRF9 (interferon regulatory factor 9)
- KRT20 (keratin 20)
- LIMCH1 (LIM and calponin homology domains 1)
- LOX (lysyl oxidase)
- MAGED1 (MAGE family member D1)
- MAGED2 (MAGE family member D2)
- MARCKSL1 (MARCKS like 1)
- MINDY1 (MINDY lysine 48 deubiquitinase 1)
- MSRB2 (methionine sulfoxide reductase B2)
- MTMR11 (myotubularin related protein 11)
- MTUS1 (microtubule associated scaffold protein 1)
- MVP (major vault protein)
- MYL6B (myosin light chain 6B)
- NIPSNAP1 (nipsnap homolog 1)
- NNT (nicotinamide nucleotide transhydrogenase)
- NUPR1 (nuclear protein 1, transcriptional regulator)
- ORAI3 (ORAI calcium release-activated calcium modulator 3)
- PCK2 (phosphoenolpyruvate carboxykinase 2, mitochondrial)
- PHGDH (phosphoglycerate dehydrogenase)
- PHYH (phytanoyl-CoA 2-hydroxylase)
- POLD4 (DNA polymerase delta 4, accessory subunit)
- PRAF2 (PRA1 domain family member 2)
- PRSS8 (serine protease 8)
- PSAT1 (phosphoserine aminotransferase 1)
- PSMB8 (proteasome 20S subunit beta 8)
- PYCR1 (pyrroline-5-carboxylate reductase 1)
- PYGL (glycogen phosphorylase L)
- RABAC1 (Rab acceptor 1)
- SELENBP1 (selenium binding protein 1)
- SERPINB9 (serpin family B member 9)
- SLC1A1 (solute carrier family 1 member 1)
- SLC35A3 (solute carrier family 35 member A3)
- SLC67A1 (solute carrier family 67 member 1)
- SLC6A8 (solute carrier family 6 member 8)
- SLC7A11 (solute carrier family 7 member 11)
- SNHG32 (small nucleolar RNA host gene 32)
- SPG11 (SPG11 vesicle trafficking associated, spatacsin)
- SULT1A1 (sulfotransferase family 1A member 1)
- SVIL (supervillin)
- TFF1 (trefoil factor 1)
- TP53 (tumor protein p53)
- TPD52L1 (TPD52 like 1)
- TRIM2 (tripartite motif containing 2)
- UGT2B17 (UDP glucuronosyltransferase family 2 member B17)
- VAT1 (vesicle amine transport 1)
- WARS1 (tryptophanyl-tRNA synthetase 1)
- WDR13 (WD repeat domain 13)

Down-regulated or lower (101):
ADAM9, AK4, ALDH1A3, ANPEP, AQP3, ARL4C, ATAD2, C7, CD36, CDC42, CEMIP2, CLPX, COL4A1, COL4A2, COL6A1, COL6A2, CSRP2, CTSH, CYTL1, DEFB1, DKK1, DONSON, DTL, EGFR, EGR1,
EIF4G1, ELK3, ENC1, FABP5, FANCI, FCER1A, FEN1, FOSL1, GABRP, GINS1, GINS2, GPR171, GRWD1, HELLS, HOPX, HOXB2, HSPA8, HSPH1, IER3, IFT25, IL7R, KCTD12, KIF20A, KLF10, KRT5,
LAPTM4B, MCM10, MCM4, MCM6, MICAL2, MMP7, MSMB, MYBL1, NID1, NOP56, NUP85, NUP88, PALMD, PCNA, PDLIM1, PGC, PHLDA1, PHTF2, PKIA, PKN2, PLAUR, PLBD1, POLE2, PSMD14, QKI,
RAD54B, RBP4, RGS4, RRM2, S100A2, SERPINB2, SFRP1, SHCBP1, SLC16A3, SLC43A3, SMAD3, SNRPB, SPARCL1, SPINK1, STK17A, TACC1, TACSTD2, TM9SF3, TMEM97, TMPO, TOP2A, TSPAN5, TUBB2A, TYMS, UBE2C,
ZWINT
